Organism: Homo sapiens
Source: Enrichr library Old CMAP
Set type: genes differentially expressed after treatment with a drug or compound
Resource: http://www.broadinstitute.org/cmap/

Up-regulated or higher (100):
RPS6KA6, PLAU, DEF6, CNN1, ERO1B, APC, AKR1B1, H2BC15, FABP3, CLEC4E, KRT19P2, PON3, LGALS9, TCN1, APOBEC2, NOVA1, IL36G, LOX, ALPL, VN1R1, ART1, BEX1, HOXA10, CDHR2, DCAF1,
MSR1, HLA-DQB1, RGS11, GUCY1A2, LOC100287076, RBM12B-AS1, APBA2, HIVEP3, HLA-DPA1, TRIM2, ZNF236, CHI3L1, RPLP2, SRCAP, ALOX5, PDCD6, ZNF37BP, MC5R, AKAP8L, NBL1, SLC6A16, CTSF, MYOC, SPRR2B, DOC2B,
SDHD, MAFF, HNF4A, IRS2, LINC03124, NCR3, TNFRSF11B, SAT1, CYP2C9, ADCY2, CASP2, BNC2, ISG20, RNASE4, INHBC, CEACAM3, SRSF7, PTGIS, RND2, BIRC3, ZNF155, IDUA, CLEC4A, FADS3, TLR2,
MLXIPL, PLEKHF1, GJA4, PRB3, COMP, GEM, BUB1, TINAGL1, RAP1GAP, DUSP4, TRPM2, TNFRSF9, LILRB3, CEMIP, ZNF3, FAM76A, CD70, DRC11, MYL4, ELL2, HOXA11, PHOX2B, MMP13, TENT5C, LOC80054

Down-regulated or lower (100):
- BAG4 (BAG cochaperone 4)
- GLS2 (glutaminase 2)
- MCOLN1 (mucolipin TRP cation channel 1)
- ZNF516 (zinc finger protein 516)
- GUSBP3 (GUSB pseudogene 3)
- OLFML2A (olfactomedin like 2A)
- RIN2 (Ras and Rab interactor 2)
- C5AR2 (complement C5a receptor 2)
- ASAP1 (ArfGAP with SH3 domain, ankyrin repeat and PH domain 1)
- FAM169A (family with sequence similarity 169 member A)
- COBL (cordon-bleu WH2 repeat protein)
- ZNF205 (zinc finger protein 205)
- C1QTNF3 (C1q and TNF related 3)
- LHX6 (LIM homeobox 6)
- ZNF813 (zinc finger protein 813)
- GNAZ (G protein subunit alpha z)
- FA2H (fatty acid 2-hydroxylase)
- POLR1F (RNA polymerase I subunit F)
- NPL (N-acetylneuraminate pyruvate lyase)
- NBEAL2 (neurobeachin like 2)
- PODXL2 (podocalyxin like 2)
- ZNF586 (zinc finger protein 586)
- LSM14B (LSM family member 14B)
- EHHADH (enoyl-CoA hydratase and 3-hydroxyacyl CoA dehydrogenase)
- RHPN1-AS1 (RHPN1 antisense RNA 1)
- PEX26 (peroxisomal biogenesis factor 26)
- ZNF8 (zinc finger protein 8)
- ATAD5 (ATPase family AAA domain containing 5)
- STEEP1 (STING1 ER exit protein 1)
- PIGQ (phosphatidylinositol glycan anchor biosynthesis class Q)
- USB1 (U6 snRNA biogenesis phosphodiesterase 1)
- EYA2 (EYA transcriptional coactivator and phosphatase 2)
- SMAD7 (SMAD family member 7)
- CCN1 (cellular communication network factor 1)
- DBNDD1 (dysbindin domain containing 1)
- SLC4A8 (solute carrier family 4 member 8)
- ARRB1 (arrestin beta 1)
- GLI3 (GLI family zinc finger 3)
- SGK1 (serum/glucocorticoid regulated kinase 1)
- GIT1 (GIT ArfGAP 1)
- SLC29A3 (solute carrier family 29 member 3)
- TH (tyrosine hydroxylase)
- DNAL4 (dynein axonemal light chain 4)
- EPB41L5 (erythrocyte membrane protein band 4.1 like 5)
- LINC01963 (long independently transcribed non-coding RNA 1963)
- TNFRSF11A (TNF receptor superfamily member 11a)
- TMEM267 (transmembrane protein 267)
- BICRA (BRD4 interacting chromatin remodeling complex associated protein)
- BMS1 (BMS1 ribosome biogenesis factor)
- VWA1 (von Willebrand factor A domain containing 1)
- LRCH1 (leucine rich repeats and calponin homology domain containing 1)
- SNX15 (sorting nexin 15)
- KAT2A (lysine acetyltransferase 2A)
- CCNL2 (cyclin L2)
- FSD1 (fibronectin type III and SPRY domain containing 1)
- SPRY2 (sprouty RTK signaling antagonist 2)
- ABLIM3 (actin binding LIM protein family member 3)
- RPGR (retinitis pigmentosa GTPase regulator)
- ONECUT2 (one cut homeobox 2)
- HOXA4 (homeobox A4)
- GNB1L (G protein subunit beta 1 like)
- MRPS18C (mitochondrial ribosomal protein S18C)
- NFE2L3 (NFE2 like bZIP transcription factor 3)
- HDAC4 (histone deacetylase 4)
- PSME3IP1 (proteasome activator subunit 3 interacting protein 1)
- ARID3B (AT-rich interaction domain 3B)
- PER3 (period circadian regulator 3)
- EHD3 (EH domain containing 3)
- AKAP12 (A-kinase anchoring protein 12)
- RPAP1 (RNA polymerase II associated protein 1)
- ATG16L1 (autophagy related 16 like 1)
- NLK (nemo like kinase)
- XYLT2 (xylosyltransferase 2)
- CEP72 (centrosomal protein 72)
- ZNF324 (zinc finger protein 324)
- FADS2 (fatty acid desaturase 2)
- PRKX (protein kinase cAMP-dependent X-linked catalytic subunit)
- ZDHHC14 (zDHHC palmitoyltransferase 14)
- EEF2KMT (eukaryotic elongation factor 2 lysine methyltransferase)
- PPP1R3C (protein phosphatase 1 regulatory subunit 3C)
- FBXO5 (F-box protein 5)
- ZNF286A (zinc finger protein 286A)
- SDC3 (syndecan 3)
- CLDN9 (claudin 9)
- TLN1 (talin 1)
- CRYBG3 (crystallin beta-gamma domain containing 3)
- CCDC9 (coiled-coil domain containing 9)
- KIAA0319L (KIAA0319 like)
- SKA1 (spindle and kinetochore associated complex subunit 1)
- TCHH (trichohyalin)
- ZNF282 (zinc finger protein 282)
- FKBP10 (FKBP prolyl isomerase 10)
- PLEKHA2 (pleckstrin homology domain containing A2)
- MON1B (MON1 vesicular trafficking associated B)
- SETD1A (SET domain containing 1A, histone lysine methyltransferase)
- LOC729991
- TLR5 (toll like receptor 5)
- TRAPPC14 (trafficking protein particle complex subunit 14)
- IFNAR1 (interferon alpha and beta receptor subunit 1)
- ELOVL4 (ELOVL fatty acid elongase 4)

Gene list: prochlorperazine-5575
